Organism: Homo sapiens
Source: Enrichr library LINCS L1000 Chem Pert
Set type: genes differentially expressed after treatment with a drug or compound
Resource: https://clue.io/

Up-regulated or higher (168):
ABHD14A, ADD3, ALDH1A3, ALDH5A1, ALDOC, ANKRD10, ANOS1, APPBP2, AQP1, AREG, ATP6V0E2, AXL, BAALC, BACE2, BEX1, C6orf62, CALD1, CAV2, CCL20, CCN1, CCR1, CD302, CD320, CD44, CD81,
CD99, CERS6, CFI, CHN1, CLEC2B, CMPK1, COL11A1, COLEC12, COX7B, COX7C, CSRP2, CTNNB1, CTSB, CTSS, CTTN, CXCL8, CYBB, DHRS3, DIRAS3, DKK3, DST, ECM1, EGR1, EPHX1, EPS8,
ESR2, F3, FEZ1, FOLR1, FOSL1, FXYD1, GAA, GABARAPL1, GADD45A, GDF15, GPM6A, GPNMB, GPRASP1, GPX1, GPX3, GRIA2, GSTP1, GUK1, H1-2, HBE1, HLA-B, HLA-C, HLA-DQA1, HLA-F, HMOX1,
IFI6, IFITM1, IFT25, IGFBP7, LAGE3, LAMP1, LDHB, LGALS3, LGALS4, LOC283683, LRPAP1, LY86, LYN, MAFB, MAOA, ME1, METRN, MGST3, MLF1, MLLT11, MS4A4A, MSN, MSX1, MT1E, MT1F,
MT1G, MT1H, MT1M, MT1X, MXRA7, NDUFA1, NDUFA3, NENF, NMU, OPHN1, PDGFRA, PDIA5, PDZD2, PER2, PHACTR1, PIR, PLEKHB1, PRAME, PRKACB, PSMB8, PSMB9, PTP4A2, RALGDS, RAMP1, RETREG1,
RNASET2, RNF11, RPIA, SAMD4A, SAT1, SCD5, SCPEP1, SDC2, SDC4, SDS, SELENOW, SERPINF1, SESN1, SFRP1, SGCB, SLC3A1, SLC6A8, SMYD3, SNX10, SSR4, ST13, STC1, STK39, TENT5A, TFPI2,
TGFBI, TIMP3, TMEM255A, TMEM59, TPP1, TSPAN1, TSPAN4, TSPAN7, TTC3, TUSC3, UCHL1, UQCR11, UQCRQ, VSIG4, WIF1, WLS, XPNPEP1, ZDHHC11

Down-regulated or lower (117):
METTL3, KRT23, GINS2, IMP3, ADGRG2, ELOVL6, HSPA1A, ZBED5, DUSP3, MCM2, STIP1, TBL1X, PBX1, SUV39H1, HSPA8, KIF20A, PEG10, MSH2, TMPO, POLD3, TARP, POLE2, PRC1, KRT7, MYB,
USP1, APEX1, SEPHS1, MSH6, TBL1XR1, HNRNPAB, FEN1, TLE1, ATF1, DPYSL2, LTF, TRAPPC4, ZNF185, PRPF4, NDC80, COL5A1, S100A7, IGF1R, MB, CENPA, HPGD, ECT2, AURKA, CSTF1, TACSTD2,
JADE2, CALML5, PARP2, CCNA2, LMNB1, TMEM97, SPTLC2, SLC38A2, CDC20, TARDBP, FNDC3B, SMC4, CD24, GLOD4, TFAP2C, H2AX, CRNKL1, TNS3, ALCAM, PKP1, LY6D, MINPP1, DLGAP5, TM4SF1, CCNE2,
FBXO21, TOMM70, SPTSSA, DLK1, TUBB4B, NEDD9, SLC24A3, VRK1, BAZ1A, UBE2C, GINS1, IMPA2, IGFBP4, ATP1B1, KEAP1, DICER1, DNAJC12, CPA3, ADGRG6, TOP2A, YKT6, NET1, KLK6, CLTA, TSPYL5,
CSE1L, XBP1, DNAJB1, MGAT2, MCM10, KRT14, SCEL, PCNA, ASPM, NPY1R, MELK, CCNB2, CCNF, CKS2, HMGB2, POP4, CDC25A

Set: LJP006 MCF7 24H-PHA-793887-10
